GSE101657 ControlDiet-vs-FatDiet Mm Kidney
Homo sapiens, Enrichr library Diabetes Perturbations GEO 2022

Study: GSE101657
Set type: genes differentially expressed in disease samples or models against controls
Resource: https://appyters.maayanlab.cloud/#/Gene_Expression_T2D_Signatures

Up-regulated or higher (141):
SPTSSB, PGF, HSPA1B, TRIM61, ENOX1, NKX2-6, GPRC5A, NPB, MEOX2, CNPY1, CD79A, PSCA, SGCZ, GUCA1A, BEX1, WNT9B, FRAT1, WNT7B, CYTL1, TNN, CCDC175, ASPN, ALOX12B, SLCO4C1, AQP4,
NDN, HPSE2, IL3RA, SLC14A2, LRRC73, ROR2, SLC6A12, GADD45B, ADD2, SLC23A3, SLC4A11, DLK2, FBXO2, TNFRSF9, KLHDC9, GRHL3, NKX6-2, SOX8, SCX, CCNJL, EFNA2, FOS, GREM2, TMEM100, SPTLC3,
PNCK, SUSD5, ARC, KAZALD1, SLC14A1, CLDN23, ENKUR, COCH, RTN4RL2, SCEL, ANGPT4, PGM5, HSPA2, BRICD5, CORIN, CREB3L4, SYCN, HOXA11, PAPOLB, KCNE4, LRGUK, CXCL13, CHST13, MSLN, UPK3B,
CLEC12B, PEG10, CCK, UPK1B, DNAAF3, SEMA4C, GHRHR, FST, FXYD3, UGT1A10, GPR39, ELOVL4, CTNND2, LPO, BCAT1, HSD3B1, SLFNL1, MAPK8IP2, RASEF, PCDHA5, LIPH, MYOC, PCP4, LMO1, ALDH1B1,
TMEM200A, ROS1, SLURP1, HSPA1A, LYPD2, HRH1, ICOS, KCND2, AMH, PCSK6, WNT11, FNDC8, MZB1, SLC2A10, TMEM63C, SULT1E1, CCDC74A, APCDD1, PLA2G1B, SOX10, TBX21, FMR1NB, GPR20, CHRDL1, SFRP4,
DDI2, MFRP, PATL2, SPATA21, UPK2, UPK3A, ADAM32, LRRC69, KRT15, SLPI, PBX4, IGLL1, TCF15, ISM1, MMP3, FETUB

Down-regulated or lower (175):
AARD, ADAMTS13, ADGRF3, AKAP14, ANGPTL4, ANK1, ANKLE1, ANKRD35, ATP12A, BEGAIN, BPIFB1, C2CD4C, CABP4, CACNA1E, CALML3, CALN1, CAPN11, CAPS2, CASP14, CASQ1, CCSAP, CDC6, CDCA5, CDH20, CDH7,
CDHR1, CEACAM18, CES5A, CFAP57, CHAT, CHRNG, CLDN20, CLSTN3, CNIH2, COL11A1, COLQ, CPS1, CREB3L3, CRIP3, CST8, CTXN3, CXCL1, CYP27B1, DIAPH3, DIO2, DKKL1, DNAH6, DNAJB13, DOK6, DPP6,
DRC12, EBF2, EFCAB8, ELAVL2, EPHA10, F9, FAM47E, FCRLB, FGF18, GAD1, GIPR, GLP2R, GOLGA7B, GRID2IP, GRIK2, HENMT1, HYAL4, IL1RAPL2, IQSEC3, ISL1, JPH3, KCNA4, KCNB2, KCNE2, KCNJ9,
KCNMB2, KCNQ2, KIF18B, KLB, KNDC1, KRT35, KY, LAMP5, LGALS4, LHX2, LIN28B, LRP1B, LSAMP, LY6G6C, MAK, MEIOB, MID1, MOBP, MPO, MUC16, MUC5AC, MUC5B, MUC6, MYL1, MYT1L,
NEU4, NEUROD6, NLRP5, NPAS1, NRK, NYAP2, ONECUT1, OPTC, ORM1, P4HA3, PCYT1B, PDE11A, PDK4, PGLYRP1, PKP1, PLA2G4E, PLK5, PON1, POPDC3, POU6F2, PRF1, PRSS55, PSD2, PTPN5, PTPRT,
RBM44, RECQL4, RIN1, RS1, RTBDN, RXFP4, S100A7A, SAA2, SAA4, SBK3, SCML2, SCN11A, SCN9A, SEMA4F, SFTPB, SGCD, SH2D2A, SH2D5, SH3PXD2B, SIX3, SKA1, SLC35F4, SLC8A2, SLFN14, SLITRK1,
SLITRK4, SNTG1, SP9, SPAG6, SRSF12, SYCP2, SYNPR, TACR1, TENM1, TMC2, TMEM178B, TMEM40, TNIP3, TNNI3, TNNT1, TNR, TRIM75, TROAP, TTK, TTLL2, UGT1A8, UNC93A, USP29, XIRP2, XKR4
